Organism: Homo sapiens
Source: Harmonizome dataset NIBR DRUG-seq U2OS MoA Box Gene Expression Profiles
Set type: drug perturbation
Association: gene-drug perturbation associations by differential expression of gene following drug perturbation
Measurement: gene expression by RNA-seq

Increased expression (6):
- TMEM258 (transmembrane protein 258)
- BLVRB (biliverdin reductase B)
- FAU (FAU ubiquitin like and ribosomal protein S30 fusion)
- COX6A1 (cytochrome c oxidase subunit 6A1)
- RPL30 (ribosomal protein L30)
- RPL35 (ribosomal protein L35)

Set: AE-53-IJ74_0.01uM
Dose=0.01uM, Desipramine, Norepinephrine Transporter (NET) Inhibitors;Sodium Channel Blockers targeting SLC6A2 (Novartis, 2995)
Link: https://pubchem.ncbi.nlm.nih.gov/compound/2995
